# SA-1456625

Organism: Homo sapiens
Source: Enrichr library LINCS L1000 Chem Pert Consensus Sigs
Set type: genes differentially expressed after treatment with a drug or compound
Resource: https://maayanlab.cloud/sigcom-lincs/#/Download

Up-regulated or higher (243):
ACE2, ACP5, ADAMDEC1, ADH1B, ADIRF, AK1, ALDH1A3, ANGEL2, AP1S2, AQP3, ARHGDIB, ARMCX1, ARMCX6, ASB9, ATF3, BAALC, BCHE, BEX4, BIRC3, BTG3, C1S, CAPG, CAPN2, CARHSP1, CASP10,
CASQ2, CCL19, CCNE2, CD200, CD48, CD52, CD69, CDC6, CDH19, CDKN2C, CEACAM6, CFAP20, CHEK2, CHORDC1, CHRDL1, CHUK, CIAO2B, CIB1, CLDN4, CLDN7, CLEC10A, CLGN, CMC2, CNN1, COG2,
COX17, CRCT1, CRISP3, CRYAB, CTSK, CWH43, CXCL10, CXCL13, CYCS, CYP3A5, DCK, DDX39A, DEFB1, DEPDC1, DES, DET1, DNAAF2, DNAJC9, DNMT1, ECM1, ERI2, FADD, FHL1, FRZB, FSTL1,
GALNT3, GATA6, GATM, GCG, GEM, GMCL1, GNAS, GPX3, GREM1, GTPBP8, GUCY1A1, GUCY1B1, HDGFL3, HLA-DQA1, HMGCS2, HMMR, HOPX, HOXA5, HPRT1, ICAM1, IDH2, ITK, ITM2A, JCHAIN, JMJD6,
KCNMB1, KCTD12, KCTD5, KIF14, KLK10, KLK11, KLK3, KLK5, KLK7, KLK8, KLRB1, KLRF1, KRCC1, KRT14, LACTB2, LAMC1, LCN2, LITAF, LPL, LRIF1, LTB, LTF, LYZ, MAGEA12, MAGEA3,
MAGEA6, MAGEH1, MB, MCAM, MELK, MFAP5, MGST3, MIS12, MMP9, MPC1, MRPS16, MXRA7, NAT1, NDRG2, NDUFA1, NDUFB6, NFKB2, NIP7, NKX3-1, NOP10, NPTX2, NR4A3, NUSAP1, OLFM4, OTULINL,
PCK1, PCLAF, PDE3B, PDLIM3, PDZK1IP1, PIGP, PLA1A, PLA2G2A, PLBD1, PLN, PLSCR1, PLVAP, POLE3, POLR2K, PPP1R3C, PRKACB, PROM1, PRR5L, PRUNE2, PSMD10, PTTG1, RAB38, RAD51AP1, RARRES2, RASGRP1,
REEP1, RGS1, RHCG, RNASE6, RNF125, RNF167, RPA3, RPIA, RRAD, RRM2, S100A7, S100P, SCRG1, SERPINB1, SERPINB4, SERPINB9, SGK1, SH3BGRL, SLC12A7, SLC19A2, SLC25A4, SLC25A5, SLC27A2, SLC3A1, SLC43A3,
SLPI, SMTN, SOAT1, SORBS1, SPON1, SPRR1A, SPRR1B, SRGN, SST, ST6GAL1, ST6GALNAC5, STK26, STK38L, SUB1, TCEAL9, TCTA, TES, TEX10, TEX30, TFPI2, TIMP3, TMEM126B, TMEM267, TMEM38B, TMSB15A,
TNFSF10, TOR1AIP1, TRAF5, TRAT1, TRIB2, TSEN2, TSPAN12, TSPAN13, TYROBP, UQCRQ, UXT, VCAM1, VPREB1, VPS13A, VRK1, XYLT1, YIPF6, ZWINT

Down-regulated or lower (248):
DLC1, PRKCSH, FADS3, NOTCH3, FKBP1B, LAMA5, IRS1, APOL1, PALM, MECOM, NDRG1, IGFBP5, DCLK1, PAN2, BCAS1, TRPM4, MUC1, KYNU, SERPINA1, TG, SHC1, ITGA5, GPC1, LRP4, NFIC,
ALCAM, HOXB6, DST, CPS1, PLA2G15, TECR, BRD4, PNN, SEMA3C, CD36, KRT19, SLC38A2, SPOCK1, LTBP1, GALNT10, CTDSP2, MFAP2, EIF4G3, NBEAL2, LAMB1, CDC25B, HACD3, APOL2, GSTM3, MYOF,
HLA-B, TFF1, RBMS1, KRT17, TXNIP, TESC, PLD3, OPN3, MAPT, SWAP70, ERBB4, CHST2, SEMA5A, F13A1, PCCA, WNT5A, THY1, DKK3, CNN2, PTOV1, FNDC3B, AHNAK, CX3CR1, ASRGL1, MMP19,
LRP8, HOMER3, KIT, TLE1, CFD, HMOX1, FOXO1, PLOD1, ST3GAL5, TLR4, BMP2, BTBD3, EPS8, STMN2, PCOLCE, LMO3, MAGED1, TUBB2B, IGF2BP3, DLK1, KLF13, GRAMD1B, CAMK2B, RNASE2, F3,
INSR, MT1G, PAQR6, ITGB4, ACSF2, CTIF, TLE4, PEG10, COL18A1, SOX17, COL7A1, TMEM132A, MTCL1, TREM1, FKBP9, TKT, TFDP2, PF4, MCUR1, SAT1, JAG1, RNF128, FBXO2, PCDH9, TCIM,
NCOR2, AKR1C3, SMYD3, NBPF10, FZD5, MT1H, ID1, LASP1, VCAN, JAG2, PLS3, CDCA4, CFI, PLXNA1, FGG, L1CAM, RASA4, ADAM9, MGAT1, NRCAM, SNRNP70, PGD, FXR1, HEY2, STXBP2,
PCGF2, SPRED2, COLEC12, APLP2, IGFBP6, BEX1, WASF2, WIF1, CDC42EP4, HAL, SYBU, KRT7, TNFRSF11B, RTN2, DLX5, G6PD, NQO1, TCEA2, RETSAT, EPCAM, CHRNA3, TWIST1, GJA1, BASP1, STAR,
ZNF512B, PLEC, DNAJB2, MGLL, PTPRN2, CADM1, RNASET2, PHIP, CST3, CPD, FLNA, MAP2K2, COL9A2, ZNF638, SFPQ, ROBO1, CXCL14, NEFH, FBN2, TXN, COL4A5, PIP4K2B, TNS3, CTSZ, RUNX1T1,
SPEN, ALDH4A1, LGR4, ITGA3, SMAD1, FKBP5, EFEMP1, SYT1, CTDSP1, NAV2, ANK2, STC1, ECPAS, EPHA4, VWF, KIF1A, AGR2, AKR1C1, ACVR1B, AGRN, TGFB1, IMPDH1, COL5A2, LGALS3BP, PDGFC,
ITGAE, HEBP2, SLC25A1, TFPI, GPX2, LOXL2, DKK4, RRBP1, GAS7, MT1X, PLCB1, PDGFRA, TSPAN5, MBOAT7, INHBB, ABCC1, CDKN1C, ACSL1, GNS, ADM, POR, MT2A, NID2
